Set: LY2090314_A-172
Species: Homo sapiens
Database: Harmonizome dataset Tahoe Therapeutics Tahoe 100M Perturbation Atlas
Description: LY2090314 perturbation in A-172 cell line (Tahoe Therapeutics)
Set type: drug perturbation
Association: gene-drug perturbation associations by differential expression of gene following drug perturbation
Measurement: gene expression by RNA-seq

Increased expression (100):
- IGFBP3 (insulin like growth factor binding protein 3)
- CDH13 (cadherin 13)
- ADAMTS6 (ADAM metallopeptidase with thrombospondin type 1 motif 6)
- AKAP12 (A-kinase anchoring protein 12)
- SLC39A11 (solute carrier family 39 member 11)
- PODXL (podocalyxin like)
- KCNQ5 (potassium voltage-gated channel subfamily Q member 5)
- ANKRD11 (ankyrin repeat domain 11)
- ASPH (aspartate beta-hydroxylase)
- PBX3 (PBX homeobox 3)
- IGFN1 (immunoglobulin like and fibronectin type III domain containing 1)
- HSP90B1 (heat shock protein 90 beta family member 1)
- CACNA2D3 (calcium voltage-gated channel auxiliary subunit alpha2delta 3)
- EGFR (epidermal growth factor receptor)
- LMNA (lamin A/C)
- MACF1 (microtubule actin crosslinking factor 1)
- PLAT (plasminogen activator, tissue type)
- HSP90AA1 (heat shock protein 90 alpha family class A member 1)
- ABL2 (ABL proto-oncogene 2, non-receptor tyrosine kinase)
- RPS6KA2 (ribosomal protein S6 kinase A2)
- CSTB (cystatin B)
- EFNA5 (ephrin A5)
- ALCAM (activated leukocyte cell adhesion molecule)
- DGKG (diacylglycerol kinase gamma)
- DST (dystonin)
- CYTH3 (cytohesin 3)
- MAP1B (microtubule associated protein 1B)
- FN1 (fibronectin 1)
- HERC4 (HECT and RLD domain containing E3 ubiquitin protein ligase 4)
- SIPA1L3 (signal induced proliferation associated 1 like 3)
- HDAC9 (histone deacetylase 9)
- COL5A1 (collagen type V alpha 1 chain)
- FLT1 (fms related receptor tyrosine kinase 1)
- SPDL1 (spindle apparatus coiled-coil protein 1)
- PTPN14 (protein tyrosine phosphatase non-receptor type 14)
- VEGFC (vascular endothelial growth factor C)
- INTS6 (integrator complex subunit 6)
- CALR (calreticulin)
- RABGEF1 (RAB guanine nucleotide exchange factor 1)
- IGF2BP2 (insulin like growth factor 2 mRNA binding protein 2)
- RND3 (Rho family GTPase 3)
- DOCK5 (dedicator of cytokinesis 5)
- PDLIM5 (PDZ and LIM domain 5)
- FMN2 (formin 2)
- XKR6 (XK related 6)
- PRKAG2 (protein kinase AMP-activated non-catalytic subunit gamma 2)
- ADAM32 (ADAM metallopeptidase domain 32)
- ADARB1 (adenosine deaminase RNA specific B1)
- GOLGB1 (golgin B1)
- ANXA1 (annexin A1)
- TPM4 (tropomyosin 4)
- PLXNA2 (plexin A2)
- MSN (moesin)
- SP100 (SP100 nuclear body protein)
- CEP170 (centrosomal protein 170)
- RASAL2 (RAS protein activator like 2)
- KIAA1549L (KIAA1549 like)
- ANKRD30B (ankyrin repeat domain 30B)
- CDC42EP3 (CDC42 effector protein 3)
- LARP1B (La ribonucleoprotein 1B)
- PITPNC1 (phosphatidylinositol transfer protein cytoplasmic 1)
- LRRC17 (leucine rich repeat containing 17)
- HS3ST3A1 (heparan sulfate-glucosamine 3-sulfotransferase 3A1)
- PCDH7 (protocadherin 7)
- MAPKAP1 (MAPK associated protein 1)
- SEPTIN9 (septin 9)
- SORBS2 (sorbin and SH3 domain containing 2)
- ABI3BP (ABI family member 3 binding protein)
- BTBD10 (BTB domain containing 10)
- RAD50 (RAD50 double strand break repair protein)
- DCLK2 (doublecortin like kinase 2)
- GBE1 (1,4-alpha-glucan branching enzyme 1)
- RASSF8 (Ras association domain family member 8)
- ITGA2 (integrin subunit alpha 2)
- SLCO1B3-SLCO1B7 (SLCO1B3-SLCO1B7 readthrough)
- PPARD (peroxisome proliferator activated receptor delta)
- NUCB2 (nucleobindin 2)
- LIMCH1 (LIM and calponin homology domains 1)
- MAP4K4 (mitogen-activated protein kinase kinase kinase kinase 4)
- OBSCN (obscurin, cytoskeletal calmodulin and titin-interacting RhoGEF)
- MDM2 (MDM2 proto-oncogene)
- DLGAP3 (DLG associated protein 3)
- SDCCAG8 (SHH signaling and ciliogenesis regulator SDCCAG8)
- ERBIN (erbb2 interacting protein)
- ASCC3 (activating signal cointegrator 1 complex subunit 3)
- TNNT1 (troponin T1, slow skeletal type)
- RPTOR (regulatory associated protein of MTOR complex 1)
- SPG7 (SPG7 matrix AAA peptidase subunit, paraplegin)
- CUX1 (cut like homeobox 1)
- SYNE1 (spectrin repeat containing nuclear envelope protein 1)
- ASAP2 (ArfGAP with SH3 domain, ankyrin repeat and PH domain 2)
- MARCHF4 (membrane associated ring-CH-type finger 4)
- DIRAS3 (DIRAS family GTPase 3)
- ITGA3 (integrin subunit alpha 3)
- TRIO (trio Rho guanine nucleotide exchange factor)
- VIM (vimentin)
- ACER3 (alkaline ceramidase 3)
- ZFP36L1 (ZFP36 like 1 zinc finger CCCH-type)
- ETS1 (ETS proto-oncogene 1, transcription factor)
- LDHA (lactate dehydrogenase A)

Decreased expression (100):
- FBN1 (fibrillin 1)
- UBC (ubiquitin C)
- DCBLD2 (discoidin, CUB and LCCL domain containing 2)
- TMSB10 (thymosin beta 10)
- COL1A2 (collagen type I alpha 2 chain)
- COL3A1 (collagen type III alpha 1 chain)
- GAPDH (glyceraldehyde-3-phosphate dehydrogenase)
- AHNAK (AHNAK nucleoprotein)
- CD44 (CD44 molecule (IN blood group))
- FNDC3B (fibronectin type III domain containing 3B)
- LOX (lysyl oxidase)
- HSPA5 (heat shock protein family A (Hsp70) member 5)
- LOXL2 (lysyl oxidase like 2)
- SOD2 (superoxide dismutase 2)
- SCD (stearoyl-CoA desaturase)
- ITGB1 (integrin subunit beta 1)
- COL5A2 (collagen type V alpha 2 chain)
- DPYSL3 (dihydropyrimidinase like 3)
- ABCA1 (ATP binding cassette subfamily A member 1)
- LOC112694756 (uncharaterized LOC112694756)
- MT2A (metallothionein 2A)
- STC1 (stanniocalcin 1)
- PSD3 (pleckstrin and Sec7 domain containing 3)
- THBS2 (thrombospondin 2)
- APP (amyloid beta precursor protein)
- FLNB (filamin B)
- AKT3 (AKT serine/threonine kinase 3)
- GPC6 (glypican 6)
- DLG1 (discs large MAGUK scaffold protein 1)
- SBF2 (SET binding factor 2)
- SQSTM1 (sequestosome 1)
- ZBTB20 (zinc finger and BTB domain containing 20)
- NHS (NHS actin remodeling regulator)
- KLF7 (KLF transcription factor 7)
- FTH1 (ferritin heavy chain 1)
- NAP1L1 (nucleosome assembly protein 1 like 1)
- SPTBN1 (spectrin beta, non-erythrocytic 1)
- ATP13A3 (ATPase 13A3)
- SERPINE2 (serpin family E member 2)
- POLR2A (RNA polymerase II subunit A)
- OGA (O-GlcNAcase)
- HDLBP (high density lipoprotein binding protein)
- HSP90AB1 (heat shock protein 90 alpha family class B member 1)
- STAT1 (signal transducer and activator of transcription 1)
- HLA-E (major histocompatibility complex, class I, E)
- TNIP1 (TNFAIP3 interacting protein 1)
- ERRFI1 (ERBB receptor feedback inhibitor 1)
- RUNX1 (RUNX family transcription factor 1)
- AUTS2 (activator of transcription and developmental regulator AUTS2)
- ACTN4 (actinin alpha 4)
- NAV2 (neuron navigator 2)
- SLC25A37 (solute carrier family 25 member 37)
- SPARC (secreted protein acidic and cysteine rich)
- GLS2 (glutaminase 2)
- HLA-B (major histocompatibility complex, class I, B)
- ANKRD10 (ankyrin repeat domain 10)
- PHLDA1 (pleckstrin homology like domain family A member 1)
- ARL15 (ARF like GTPase 15)
- ADAR (adenosine deaminase RNA specific)
- TMSB4X (thymosin beta 4 X-linked)
- SLC6A6 (solute carrier family 6 member 6)
- ARL6IP1 (ARL6 interacting reticulophagy regulator 1)
- PARP14 (poly(ADP-ribose) polymerase family member 14)
- SPAG9 (sperm associated antigen 9)
- GLIS3 (GLIS family zinc finger 3)
- MEIS2 (Meis homeobox 2)
- PGK1 (phosphoglycerate kinase 1)
- KDM3A (lysine demethylase 3A)
- MX2 (MX dynamin like GTPase 2)
- YWHAQ (tyrosine 3-monooxygenase/tryptophan 5-monooxygenase activation protein theta)
- COL8A1 (collagen type VIII alpha 1 chain)
- FLNA (filamin A)
- TNFRSF10B (TNF receptor superfamily member 10b)
- NUFIP2 (nuclear FMR1 interacting protein 2)
- WTAP (WT1 associated protein)
- TMOD1 (tropomodulin 1)
- NAV1 (neuron navigator 1)
- PTMA (prothymosin alpha)
- ARRDC3 (arrestin domain containing 3)
- SRRM2 (serine/arginine repetitive matrix 2)
- ZNF217 (zinc finger protein 217)
- NF1 (neurofibromin 1)
- RPS27A (ribosomal protein S27a)
- P4HA1 (prolyl 4-hydroxylase subunit alpha 1)
- IQGAP1 (IQ motif containing GTPase activating protein 1)
- IGF2R (insulin like growth factor 2 receptor)
- C1D (C1D nuclear receptor corepressor)
- CALU (calumenin)
- EPAS1 (endothelial PAS domain protein 1)
- NPR2 (natriuretic peptide receptor 2)
- SDC4 (syndecan 4)
- ARL4C (ARF like GTPase 4C)
- SLC22A23 (solute carrier family 22 member 23)
- P4HA2 (prolyl 4-hydroxylase subunit alpha 2)
- FRMD5 (FERM domain containing 5)
- NFKBIZ (NFKB inhibitor zeta)
- PKM (pyruvate kinase M1/2)
- SP3 (Sp3 transcription factor)
- MAP3K2 (mitogen-activated protein kinase kinase kinase 2)
- RPL23 (ribosomal protein L23)
